Organism: Homo sapiens
Source: Enrichr library LINCS L1000 Chem Pert
Set type: genes differentially expressed after treatment with a drug or compound
Resource: https://clue.io/

Up-regulated or higher (51):
- APC2 (APC regulator of Wnt signaling pathway 2)
- APOA1 (apolipoprotein A1)
- AURKA (aurora kinase A)
- C6orf62 (chromosome 6 open reading frame 62)
- CCDC7 (coiled-coil domain containing 7)
- CCDC81 (coiled-coil domain containing 81)
- CDKL3 (cyclin dependent kinase like 3)
- CMAS (cytidine monophosphate N-acetylneuraminic acid synthetase)
- CNOT3 (CCR4-NOT transcription complex subunit 3)
- CNOT8 (CCR4-NOT transcription complex subunit 8)
- COX7A2 (cytochrome c oxidase subunit 7A2)
- COX7B (cytochrome c oxidase subunit 7B)
- CRLF1 (cytokine receptor like factor 1)
- DSG2 (desmoglein 2)
- ELAC2 (elaC ribonuclease Z 2)
- EPB41L1 (erythrocyte membrane protein band 4.1 like 1)
- FAM234B (family with sequence similarity 234 member B)
- GFAP (glial fibrillary acidic protein)
- HSPH1 (heat shock protein family H (Hsp110) member 1)
- HTR2C (5-hydroxytryptamine receptor 2C)
- ICAM3 (intercellular adhesion molecule 3)
- IFI44L (interferon induced protein 44 like)
- IGHM (immunoglobulin heavy constant mu)
- IQCH (IQ motif containing H)
- ITGA2 (integrin subunit alpha 2)
- ITGB4 (integrin subunit beta 4)
- KCTD14 (potassium channel tetramerization domain containing 14)
- KIF18B (kinesin family member 18B)
- LLPH (LLP homolog, long-term synaptic facilitation factor)
- NPM1 (nucleophosmin 1)
- NR2F6 (nuclear receptor subfamily 2 group F member 6)
- NRSN2 (neurensin 2)
- PIN1P1 (peptidylprolyl cis/trans isomerase, NIMA-interacting 1 pseudogene 1)
- PLCB3 (phospholipase C beta 3)
- PLSCR2 (phospholipid scramblase 2)
- PPID (peptidylprolyl isomerase D)
- PRDM5 (PR/SET domain 5)
- PTPN13 (protein tyrosine phosphatase non-receptor type 13)
- RFC5 (replication factor C subunit 5)
- SLC29A1 (solute carrier family 29 member 1 (Augustine blood group))
- SMC3 (structural maintenance of chromosomes 3)
- SRCAP (Snf2 related CREBBP activator protein)
- SYTL2 (synaptotagmin like 2)
- TCF12 (transcription factor 12)
- TM9SF2 (transmembrane 9 superfamily member 2)
- TUBB6 (tubulin beta 6 class V)
- WASHC3 (WASH complex subunit 3)
- ZFAND5 (zinc finger AN1-type containing 5)
- ZNF83 (zinc finger protein 83)
- ZSWIM1 (zinc finger SWIM-type containing 1)
- ZWILCH (zwilch kinetochore protein)

Down-regulated or lower (44):
PCLAF, GCLC, HR44, CDHR1, BIN1, ZYX, ZP2, STAT5B, HLA-DMA, BABAM2, LINC01565, OSBPL7, ADH5, ZSCAN16, ANGPT2, CENPC, ZSCAN12, ZPBP, SH3BP5, ZZEF1, ZMYM2, GABRR2, ADM, FAT1, POLR1HASP,
DPF2, EML3, EHMT1, HDGFL3, PTPN1, SCP2, LPGAT1, GRB10, CCL5, GFRA3, EIF2B3, L1CAM, ATXN7L1, HAUS6, CLDN7, L1TD1, ZRSR2, CRY2, TSPAN6

Set: CPC009 A375 6H-BRD-K03829970-10.0
